Organism: Mus musculus
Source: Enrichr library TF Perturbations Followed by Expression
Set type: genes differentially expressed after knockdown, knockout, mutation or overexpression of the named gene
Resource: http://www.ncbi.nlm.nih.gov/geo/

Up-regulated or higher (297):
Acly, Acsl1, Acsl5, Adh5, Afm, Ahsg, Alas1, Amfr, Ang, Apcs, Apoa4, Apoc2, Apoc4, Apom, Arl6ip1, Tat, Atox1, Atp5f1c, Atp5f1e, Atp5pf, Atp5po, Atp6v0c, Atp6v1g1, Bhmt, Bhmt2,
Btf3, C4a, C4bp, C9, Calm2, Cd164, Cebpa, Cebpb, Cela1, Cfh, Cfhr1, Cfhr2, Cfi, Chchd10, Chchd3, Clu, Cops6, Cox17, Cox5b, Cox7a2, Cox7b, Cox7c, Cps1, Cyb5r3, Cyc1,
Cyp7b1, Dbi, Ddc, Ddt, Dhrsx, Dmgdh, Dnaja3, Dpm3, Dscaml1, Dvl1, Dynll1, Ebp, Egfr, Eif3c, Elob, Elovl2, Errfi1, Etfb, Etfdh, F10, Fabp5, Fads1, Fasn, Fdft1, Fdps,
Fdx1, Fga, Fgb, Fgg, Fkbp11, Fmo5, Fxyd1, G6pc1, Gabarap, Gamt, Gapdh, Gcsh, Gdi2, Ginm1, Glud1, Gnai3, Gorasp2, Gpam, Gspt1, Gstk1, Gstz1, Gtf2a2, Gtpbp4, H1f0, H2af-ps2,
H3f3a, Hagh, Hal, Hdlbp, Hes6, Hhex, Hint1, Hmgcs1, Hmgn1, Hsd17b2, Hsp90b1, Hspa5, Hspa9, Hspe1, Idh1, Idi1, Ifitm3, Igf1, Igfbp2, Il1r1, Itih1, Itih2, Itih3, Itih4, Kng1,
Krtcap2, Lamp2, Ldha, Dld, Ldlr, Lect2, Lgals9, Lifr, Lpin1, Lrg1, Lss, Manf, Mcfd2, Mcm10, Mdh2, Mocs2, Morf4l1, Mrpl51, Mrpl52, Mrps21, Msmo1, Msrb1, Mst1, MT2A, Mtch2,
Naxe, Ndufa11, Ndufa3, Ndufa5, Ndufa7, Ndufa8, Ndufab1, Ndufb10, Ndufb11, Ndufb3, Ndufb7, Ndufb9, Ndufc1, Ndufs3, Ndufs6, Ndufv2, Nherf1, Nop10, Nrp1, Nsdhl, Orm1, Orm2, Osbpl1a, Pah, Pcbp1,
Pck1, Pcyox1, Pdhb, Pemt, Pgk1, Phyh, Plg, Rbp4, Polr2k, Polr2l, Ppa1, Ppia, Ppib, Prdx1, Prdx4, Psma2, Psma4, Psmb3, Psmb4, Psmb6, Ptma, Ptms, Pzp2, Qdpr, Rack1,
Rbm3, Rbp1, Rnasek, Rnf10, Rnf149, Romo1, Rpl10a, Rpl13, Rpl22l1, Rpl23a, Rpl27a, Rpl28, Rpl3, Rpl34, Rpl36, Rpl37a, Rpl41, Rpl5, Rpl6, Rpl7, Rpl7a, Rpl8, Rplp0, Rps10, Rps11,
Rps15a, Rps17, Rps19, Rps23, Rps24, Rps26, Rps27a, Rps5, Rps6, Rps7, Rsrp1, Rxrb, Saa2, SAA3P, Samm50, Sc5d, Sdc4, Sdhd, Sec16a, Sec61a1, Sec61b, Sec61g, Sem1, Sephs2, Serp1,
Serpina10, Serpinc1, Serpinf2, Spp1, Slc10a1, Slc25a15, Slc25a25, Slc35b1, Slc37a4, Snap47, Snrpd2, Snrpe, Sod1, Sptssa, Sqle, Srebf1, Srpra, Ssr3, Sumo3, Taf10, Tbca, Tff3, Thrsp, Timm23, Tm7sf2,
Tmed4, Tmem14c, Tmem97, Tpi1, Tpt1, Tram1, Tst, Ttr, Tuba1b, Ubb, Ubl5, Uox, Upp2, Uqcr10, Uqcr11, Uqcrb, Uqcrh, Vkorc1, Vps28, Vtn, Xbp1, Ybx1

Down-regulated or lower (203):
Aadac, Abcb4, Abcc3, Abcg2, Acaa2, Acadm, Acox1, Acp5, Actg1, ADH1A, Adipor2, Ak2, Akr1a1, Alas2, Aldh1a1, Aldh2, Aldh3a2, Aldh7a1, Aldob, Ambp, Amy1, Anxa5, Aox1, Apoa1, Apoa5,
Apoc1, Apoe, Aqp8, Aqp9, Arg1, Asgr1, Atp5mk, Azgp1, B2m, Baat, C1qa, C1qc, C3, Cd5l, Cd74, Cd81, Cdo1, Chpt1, Cideb, Cmbl, Comt, Cox6a1, Cpt2, Creg1, Cryz,
Cstb, Scp2, Ctsd, Ctss, Ctsz, Cxcl1, Cxcl13, Cyb5a, Cyb5b, Cyp1a2, Cyp2e1, Dcn, Dhrs4, Dio1, Dnaaf10, Ech1, Eci1, Eci2, Eef1a1, Lbp, Eif1, Elovl5, Ephx1, Ephx2, Esd,
F11r, F2, Fabp1, Fabp2, Fah, Fam120a, Fbp1, Fmo1, Fth1, G0s2, Gabarapl1, Gc, Gclc, Rgs16, Gdpd3, Gnai2, Gnas, Gnmt, Gnpnat1, Gpx4, Grina, Gsta2, Gsta3, Gstm1, Gstm3,
H2bc4, Hadh, Hebp1, Hgd, Hk1, Hmgcl, Hmgcs2, Hmox1, Hp, Hpx, Hsd11b1, Hsd17b10, Hsd17b11, Hsd17b4, Hsd3b7, Hsp90ab1, Hspa8, Id2, Ifi27, Inmt, Itm2b, Krt8, Lamp1, Laptm5, Lgals1,
Lonp2, Ly6e, Man2a1, Gck, Marco, Mgst1, Mia2, Mia3, Mmut, Mpeg1, Ndufb5, Ndufv1, Nfe2l2, Nfkbia, Nr1i3, Hrg, Oat, Otc, Pabpc1, Park7, Pcdha12, Pcyt2, Perp, Pex11a, Pgrmc1,
Pigr, Plin2, Plk3, Polr2m, Pon1, Ppp2r5a, Prdx5, Prdx6, Prodh2, Psen2, Psmb8, Psmd1, Ptp4a1, Reep6, Retsat, Rida, Rpl19, Rpl37, Rtn4, Sardh, Serpina12, Serpina6, Serpinf1, Shisa5, Sirt3,
Slc22a1, Slc25a19, Slc25a47, Slc27a5, Slc39a4, Smoc1, Sod2, Xdh, Sqstm1, Surf4, Me1, Tdo2, Tkt, Tmem176a, Tmem176b, Tmem205, Tmsb4x, Tomm7, Tspo, Tyrobp, Ubc, Ubd, Ugdh, Ugt1a10, Uqcrc2,
Vnn1, Vnn3, Zfp36l1

Gene list: NFE2L2 KO MOUSE GSE867 CREEDSID GENE 1362
Study: GSE867
